Organism: Homo sapiens
Source: Enrichr library LINCS L1000 Chem Pert
Set type: genes differentially expressed after treatment with a drug or compound
Resource: https://clue.io/

Up-regulated or higher (165):
ATP5MJ, BCL6, EDEM3, ENPP1, ALDOB, HLTF, BSPRY, MNAT1, CALU, ASB4, PDE4DIP, PTPN22, HBB, BCLAF1, NOX4, CFH, WASHC3, ASIC2, PGRMC1, C5, GPR22, ATP2B3, EP300, COCH, APPBP2,
ADH5, CDHR1, CHD8, RBMX, HYMAI, MPIG6B, DCTD, HLF, IFT81, FBXW10B, MELK, CLN3, UTP14A, CLCNKB, CBX7, CD81, DNAI2, DBH, ODR4, PREPL, HEBP1, P4HA2, CCNF, ETF1, DICER1,
ABCC6, CHEK1, CDC14B, GRTP1, FTSJ1, MIA2, AKAP8L, ADCYAP1, CEP68, HNRNPA3, CNOT8, AP1M2, ENSA, ACAA2, TIMELESS, CST8, ANKRD12, TAF4, AQP1, POLE2, EIF5, IL17RC, ARID5B, BMP8A, ANKRA2,
AKR1B1, ERLIN1, HSP90B1, DPM2, HEMK1, GAPDH, ABAT, RNH1, ASRGL1, STX1A, CILP, CLU, MVB12B, BATF, AURKA, UBE2C, CTDP1, CCL25, APEH, UBQLN2, STIMATE, ADCY2, HSPH1, GYG2, COPZ2,
PHGDH, ING1, ASCC1, CD44, PPIL2, LOXL1, ISOC1, ZNF586, ITGA2B, ATP2A3, BAHD1, ACSBG1, RTCB, FNBP1, DTL, FBXL12, JUN, CAPZA2, ABCA1, JPT2, AMZ2, CCDC25, DECR1, B3GALT1, FOXC2,
DVL1, STXBP2, P4HTM, EI24, CCDC85B, CALM3, KIF5C, DSG2, GULP1, PTK2B, COL1A2, HOMER2, C6orf47, RITA1, FAM149B1, TOPBP1, NREP, TBC1D1, CEP72, HNF4G, ABHD6, FN1, BOP1, BNC2, ESR1,
INHBE, INF2, H3C11, PODNL1, CCND2, IGFBP1, CAT, FAM131B, HSPG2, RETREG2, AP2S1, ADGRB1, CNTN1, DDX28, RNF167

Down-regulated or lower (56):
- ACAD8 (acyl-CoA dehydrogenase family member 8)
- ACOT7 (acyl-CoA thioesterase 7)
- ADAM23 (ADAM metallopeptidase domain 23)
- ANGEL2 (angel homolog 2)
- AP3S2 (adaptor related protein complex 3 subunit sigma 2)
- B4GALT1 (beta-1,4-galactosyltransferase 1)
- BABAM2 (BRISC and BRCA1 A complex member 2)
- BAIAP3 (BAI1 associated protein 3)
- BHLHE40 (basic helix-loop-helix family member e40)
- BRD4 (bromodomain containing 4)
- CD80 (CD80 molecule)
- CEP164 (centrosomal protein 164)
- CHIC2 (cysteine rich hydrophobic domain 2)
- CHRNG (cholinergic receptor nicotinic gamma subunit)
- CLIC4 (CLIC family member 4)
- CXCR5 (C-X-C motif chemokine receptor 5)
- CYP4A11 (cytochrome P450 family 4 subfamily A member 11)
- DAXX (death domain associated protein)
- DCTN1 (dynactin subunit 1)
- DTNA (dystrobrevin alpha)
- EFCAB14 (EF-hand calcium binding domain 14)
- EGFR (epidermal growth factor receptor)
- FAT1 (FAT atypical cadherin 1)
- FBN1 (fibrillin 1)
- FHL1 (four and a half LIM domains 1)
- GPRASP3 (G protein-coupled receptor associated sorting protein family member 3)
- GZMK (granzyme K)
- HMGN4 (high mobility group nucleosomal binding domain 4)
- HPCAL4 (hippocalcin like 4)
- HRK (harakiri, BCL2 interacting protein)
- IFRD2 (interferon related developmental regulator 2)
- IMPG1 (interphotoreceptor matrix proteoglycan 1)
- IPO13 (importin 13)
- JADE2 (jade family PHD finger 2)
- LINC00652 (long independently transcribed non-coding RNA 652)
- LINC01565 (long independently transcribed non-coding RNA 1565)
- LPGAT1 (lysophosphatidylglycerol acyltransferase 1)
- MRPL19 (mitochondrial ribosomal protein L19)
- NENF (neudesin neurotrophic factor)
- NPAS2 (neuronal PAS domain protein 2)
- PAK6 (p21 (RAC1) activated kinase 6)
- PGAM1 (phosphoglycerate mutase 1)
- PPP1R17 (protein phosphatase 1 regulatory subunit 17)
- PSME2 (proteasome activator subunit 2)
- PTGES (prostaglandin E synthase)
- RABEPK (Rab9 effector protein with kelch motifs)
- RAC2 (Rac family small GTPase 2)
- RBM6 (RNA binding motif protein 6)
- RGS5 (regulator of G protein signaling 5)
- RUVBL1 (RuvB like AAA ATPase 1)
- SLC25A14 (solute carrier family 25 member 14)
- SMNDC1 (survival motor neuron domain containing 1)
- STAT5B (signal transducer and activator of transcription 5B)
- SULT1E1 (sulfotransferase family 1E member 1)
- TAF6 (TATA-box binding protein associated factor 6)
- ZMYM2 (zinc finger MYM-type containing 2)

Gene set: CPC006 HCT116 6H-BRD-K68548958-20.0
